# BB-86-MY27_0.01uM

Organism: Homo sapiens
Source: Harmonizome dataset NIBR DRUG-seq U2OS MoA Box Gene Expression Profiles
Set type: drug perturbation
Association: gene-drug perturbation associations by differential expression of gene following drug perturbation
Measurement: gene expression by RNA-seq

Dose=0.01uM, Fpl 64176, Calcium channel stimulator L-type;L-Type Calcium Channel Activators targeting CACNA1C, CACNA1D, CACNA1F, CACNA1S (Novartis, 3423)

Increased expression (1):
- FAU (FAU ubiquitin like and ribosomal protein S30 fusion)

Link: https://pubchem.ncbi.nlm.nih.gov/compound/3423
